# BRD-K68174511_torin-2_MCF10A_3_h_0.04_um

Organism: Homo sapiens
Source: Harmonizome dataset LINCS L1000 CMAP Signatures of Differentially Expressed Genes for Small Molecules
Set type: small molecule perturbation
Association: gene-small molecule associations by differential expression of gene following small molecule perturbation
Measurement: gene expression by L1000 assay

Increased expression (35):
- SERPINF1 (serpin family F member 1)
- GPX3 (glutathione peroxidase 3)
- MAF (MAF bZIP transcription factor)
- CITED2 (Cbp/p300 interacting transactivator with ED-rich tail 2)
- COBL (cordon-bleu WH2 repeat protein)
- DEFB1 (defensin beta 1)
- HOXC6 (homeobox C6)
- SNHG32 (small nucleolar RNA host gene 32)
- ZBTB16 (zinc finger and BTB domain containing 16)
- PLA2G2A (phospholipase A2 group IIA)
- CYTH1 (cytohesin 1)
- SERPINE2 (serpin family E member 2)
- PDGFRA (platelet derived growth factor receptor alpha)
- CBLB (Cbl proto-oncogene B)
- KRT15 (keratin 15)
- MGP (matrix Gla protein)
- SPTBN1 (spectrin beta, non-erythrocytic 1)
- TSC22D3 (TSC22 domain family member 3)
- MAOA (monoamine oxidase A)
- IRS2 (insulin receptor substrate 2)
- MTSS1 (MTSS I-BAR domain containing 1)
- BTG1 (BTG anti-proliferation factor 1)
- IRS1 (insulin receptor substrate 1)
- TMT1A (thiol methyltransferase 1A)
- EFEMP1 (EGF-like fibulin extracellular matrix protein 1)
- CPM (carboxypeptidase M)
- APOD (apolipoprotein D)
- IGFBP5 (insulin like growth factor binding protein 5)
- KIF14 (kinesin family member 14)
- ITPR3 (inositol 1,4,5-trisphosphate receptor type 3)
- TXNIP (thioredoxin interacting protein)
- PAPSS2 (3'-phosphoadenosine 5'-phosphosulfate synthase 2)
- NR3C1 (nuclear receptor subfamily 3 group C member 1)
- SERPINA5 (serpin family A member 5)
- NUPR1 (nuclear protein 1, transcriptional regulator)

Decreased expression (49):
DACH1, MPO, LRRC59, SNAP25, PHLDA2, NID1, CEACAM7, GBP1, RPIA, SERPINB2, ELANE, CCND1, PLAGL1, DUSP2, CDC25A, EGR2, PON2, SPRR1A, HSPA6, LMO2, RGS5, GZMB, SELENBP1, EREG, CEACAM6,
EIF1AX, SCG5, SPINK1, SCGB2A1, S100P, IL1B, GPX2, AK4, TCN1, COL4A5, EDNRA, PI3, ACTN1, HSPA1A, CEACAM5, BHLHE40, RFTN1, GPI, MICAL2, RGS4, 1060P11.3, SLC7A11, TFRC, XIST
